Organism: Homo sapiens
Source: Harmonizome dataset Tahoe Therapeutics Tahoe 100M Perturbation Atlas
Set type: drug perturbation
Association: gene-drug perturbation associations by differential expression of gene following drug perturbation
Measurement: gene expression by RNA-seq

Increased expression (100):
PM20D1 DST HERC4 PDE10A KYNU HSP90B1 INTS6 GAPDH ZSWIM6 ELL2 VCL COL8A1 FMNL2 CRIM1 SMOC1 GRAMD1B GPRC5A TGFBR1 CXCL8 CTIF ATP2B1 DNER MCL1 CHD1 TRIO
P4HB COPA EPHA4 CTBP2 AGTPBP1 SLC2A3 PCBP2 NUP58 FLNB CNOT1 HELZ ATP1B3 ERRFI1 GBE1 SPAG9 ERO1A TBC1D8 ARIH1 POTEF ZNF638 WAC SMAD2 HIVEP2 ABL2 CREB3L2
CDC73 HUWE1 RBM39 KMT2E USP9X AKAP13 HILPDA HYCC1 PTEN PDLIM5 NFAT5 MCTP1 FTH1 RNF145 MKLN1 OGT RCOR1 PSMD14 DSCAM USP53 GPC6 PICALM UBA6 TOP1 EZR
DYRK1A SPOPL CUL3 TRA2A PDGFA LUC7L3 SDK1 PSME4 MORF4L2 FLRT2 RICTOR HNRNPH1 SRGAP1 KDM6A DOCK4 NBAS UBAP2L ERBIN COL4A6 GFPT1 SMG1 FNDC3B NRXN3 TEAD1 NCOR2

Decreased expression (100):
FN1, PDE4D, VIM, CYP1B1, PSD3, CD55, PLCB1, ADAMTS6, NAMPT, TPT1, CDH13, RPS12, TMSB10, RPS6, PTMA, EFNA5, RASSF8, SEMA3A, CTSL, RPL26, SOX4, COL5A2, CDH11, NRCAM, INHBA,
TM4SF1, PITPNC1, PCBP3, PGK1, TFPI2, RPS3, TMX4, NALF1, RPL37A, HLA-B, TGFBI, ENO1, RPL31, PDE3A, CD109, WARS1, RPS8, SMYD3, TBXT, SLC7A2, RPS24, BMERB1, DPP10, SERPINE2, PTPN12,
ZC3HAV1, S100A6, LRRFIP1, RPLP1, RPL12, RPL35A, RPL9, MDM2, CTNND2, OSMR, B2M, NAP1L1, LAMB1, RPS27A, TNFRSF19, TXNRD1, NCKAP5, BCAS3, RPL37, PRSS23, SLC16A6, RPL36A, TPM4, PYGL, STC1,
RPS19, ESM1, ASPH, RPL34, GPRIN3, OASL, NUCKS1, RACK1, TMSB4X, HSP90AB1, RPS27, IFIH1, CANX, SEMA3D, RPL23, RPS17, KPNB1, LAMC1, PTGR1, ZMYND8, AGAP1, TENM3, CTSC, HLA-A, FOXC1

Set: Berberine (chloride hydrate)_NCI-H460
Berberine (chloride hydrate) perturbation in NCI-H460 cell line (Tahoe Therapeutics)
